# 24hr clofibrate

Organism: Rattus norvegicus
Source: Enrichr library TG GATES 2020
Set type: genes differentially expressed in rat or human cells and tissues after a compound
Resource: https://toxico.nibiohn.go.jp/english/

Genes (675):
Fgfr3, Ocln, Cbx5, Tmem123, Plek2, Aspg, Kif20a, Adipor2, Praf2, Med30, Erg28, Ugp2, Helz2, Gldc, Tubb5, Sapcd2, Atr, Onecut1, Mki67, Crem, Crym, Bcl6b, Snrpa, Mfsd2a, Decr2,
Hnf4a, Aig1, Stk4, Clmb, Pttg1, Ass1, Sec61a1, Ptgfr, Dmac2l, Cenpe, Mrpl55, Lsm3, Cenpl, Tcn2, Eci2, Timm8a1, Usp2, Chpt1, Hibch, Sdc1, Enpp1, C2h4orf46, Arfgap3, Mat1a, Hspe1,
Acaa2, Bccip, Mcm3, LOC102549203, 2610008E11Rikl, Ipo11, Poc1a, Mix23, Hirip3, Il1rap, Tomm5, Alg8, Magi3, Il1b, Tmem33, Ldha, Cdk1, Ube2c, Gpr108, Smim1, Snrpd1, Asph, Isyna1, Gmnn, Adtrp, Acad11,
Srd5a1, Vrk1, Slc2a5, Ndufaf7, Gja4, Tp53bp2, Ankh, Tor3a, Slc25a45, Rogdi, Hdc, Sgo1, Slc4a4, APOO-PS, Ccdc167, Aldh1a1, Extl1, Cbx1, Esco2, Rpa2, Dtymk, Birc5, Rab30, Cenpf, Ppp4r2,
Pole2, Aldh3a2, Rbbp8, Cdkn3, Prlr, Slc25a44, Chd1l, Gatm, Timm17a, Timm10b, Adamts1, Mcm6, Aqp7, Cdca5l1, Acot12, Cish, Fasn, Tubb6, P4hb, Ehhadh, Mboat1, Ccnb1, Pdk4, Setd4, Nsmce1,
Rin2, Cenpn, Hspb1, Anxa7, Mgat4b, Acot8, Coa5, Kif11, Mgme1, Crat, Gpd2, Cdc20, Mfap3, Ten1, Pmf1, Pklr, Rtn4rl1, Chrna2, Lap3, Aldh1a7, Hpf1, Hsd17b4, Mcrip2, Gls2, Prmt7,
Nim1k, Shcbp1, Fabp12, Spag5, Mrto4, Odc1, Qpct, Htatip2, Bub1b, Pclaf, Gabbr1, Tmem120a, Slc2a2, Pbk, Uhrf1, Cmss1, Colq, Ncaph, Homer1, Sorbs1, Wfdc3, Dstl1, Cpt1b, Osbpl11, Rfc2,
Plin5, Qrsl1, Abhd1, Wdr55, Top2a, Tusc3, Ephx2, C11h21orf91, Fmo1, Dtl, Aplp2, Slc7a2, Abcb1a, Hmmr, P2ry2, Wwc2, Tyms, Adck5, Birc2, Rad23a, LOC102553917, Lig1, Nudcd2, Akap5, Cyp2j4,
Acot7, Blm, Gnat3, Rgs3, Pcsk6, Aarsd1, Lrp5, Rtp3, Slc26a8, Tmem14c, Serinc5, Arhgap11a, Spink1, Kif22, Hsph1, Csgalnact1, Slc25a23, Foxm1, Kank2, Vasn, Vps37b, Arsb, Zfp292, Rfc4, Abhd3,
Rarb, Hnrnpa1, Ciao2b, MCHM2, Rasgef1b, Cdca8, Inmt, Ndc1, Hmgcl, Dap, Pgrmc2, Ier5, Higd1a, Gtse1, Pla2g2a, Mier1, Wfdc1, Lmnb1, Timm21, Eci1, Zfp207, Hltf, Ergic2, Slc27a2, Pex11a,
Hes6, Ephb6, Ctsc, Klkb1, Ncapg2, Slc22a5, Hat1, Rfc3, Pcna, Pkib, Gpam, Racgap1, Rrm1, Zfp354a, Fam72a, Pole, Hmgn2, Cacna2d3, Aspm, Cyp1a1, Sparcl1, LOC100912167, Espl1, Epn2, Atosa,
Hsd17b2, Unc5cl, Jun, Miox, Shank2, Nt5c3b, Ero1b, Ska1, Xpo1, P2ry1, Pde4b, Mnd1, Lysmd4, Mcm5, Ifi27l2a, Spdl1, Nap1l1, Eva1a, Cd46, Chtf18, Cdc45, Cks2, Sorbs2, Ak4, Ptpdc1,
Thrsp, Xpnpep2, Zfp266, Gpcpd1, Ddhd1, Gpsm2, Dpt, Nuf2, Dpy19l3, Klf15, Ptpn3, Dgat1, Ech1, Plgrkt, H6pd, Dnajc9, Acadsb, Hadhb, Zwint, P2rx7, LOC100909491, Rgs16, Trim59, Mmd2, Foxa2,
Fbxo5, Cenpw, Osgin2, Dlgap5, Nipal2, Ca7, Nup210, Cdkn2c, Ppcs, Awat1, Slc17a3, Cidea, Tmem184c, Pdia3, GM14744, Angptl4, St8sia1, Pter, Pmm1, Slc25a20, Aldh1b1, Ttk, Hacl1, Tma16, Slc25a42,
Pold1, Creb3l3, Mxd3, Nupr1, Ddx39a, Aurkb, Dhrs4, Mlycd, Dhfr, Slc27a5, Tle2, Tpst1, Them4, Selenop, Nufip2, Cmya5, Mttp, Acadvl, Prim1, Trim37, Snx10, Zwilch, Gins1, Acadm, Fen1,
Cyp4a3, Ldhd, Bcl2l11, Dio1, F5, Hcfc2, Cpt1a, Kgd4, Hsd11b1, Slc12a2, Dapk1, Xk, Psmd14, Fer1l5, Tk1, Cited2, Kif18a, Cmbl, Ptprf, Rapgef5, Traip, Vgll4, Parpbp, Slc39a10, Stat3,
Mgll, Bmf, Nt5e, Ddah1, Smc2, Ccne1, Cyp8b1, Gins4, Zdhhc2, Vwa8, LOC102557498, Cct6a, Cacybp, Ska3, LOC102546784, Abca8a, Pck1, Mcm7, Myo1b, Ccdc34, Coq10a, Tsku, Tkfc, Cirbp, Trip6,
Dhrs7, Sppl3, Slc45a3, Rhof, Pno1, Abcc2, Haus4, Apmap, Ccne2, Oplah, Acly, Nrbp2, Slc6a6, Ppil3, Kif18b, Dctpp1, Tubgcp2, Naa10, Lamc2, Adh7, Cdca3, Suclg1, Gde1, Kifc1, Cpt2,
Cyp4f6, Mecr, Opn3, Avpr1a, Gale, Ncapd2, Haus7, Ccnb2, Slco1a6, G2e3, Aopep, Dus2, Scly, Slc34a2, Elapor1, Wipi1, Cd14, Pdk1, Dscc1, Tcerg1, Decr1, Armc9, Spc25, Aco2, Acbd6,
Stil, Nusap1, Dhdds, Pla1a, Edem1, Fabp5, Odf2l, Acot1, Pkmyt1, Ezh2, Foxa1, Hsdl2, Nup205, Obp3, Sack1d, Irf2bp2, Yeats4, Crot, Cdc42ep1, Lamc1, Hikeshi, Knstrn, Ncapd3, Isoc2b, Acmsd,
Nadsyn1, Abhd16a, Ccdc120, Tmcc3, Wee1, Saxo6, Atp2b2, Aspa, Aldh1l2, Rbp2, H2al2l, Pank1, Clcn5, Anapc15, Stbd1, Aqp3, Hyou1, Prrg4, Hmgcs2, Ifi44, Mms22l, Asf1b, Mgat2, Otub2, Rnase4,
Pold2, Slc37a4, GM4961, Vnn1, Plk1, Snrpa1, Acot2, Acot3, Ect2, Ptgfrn, Cib2, Depdc1, Cdca2, Stac3, Pak1ip1, Proser2, Lonp2, Hspd1, Mad2l1, Tmem79, Ube2s, Gtf3c3, Pim3, Gpr146, Rangrf,
Cenpt, Chchd6, Acss2, ALDR5, Tln2, Ttc17, Gas6, Spata13, Asb5, Ahsa1, Mterf4, Cdkn2d, Kif20b, Bub1, Acot4, Tubb4b, Reep4, Cyp1a2, Chek1, Ifrd2, Lgr4, Oaf, Prc1, Pdxkl1, Xbp1,
Spc24, Tat, Cpne8, Pnpla3, Adh1c, Aco1, Bambi, Tnfaip3, St3gal1, Lsm8, Glrx3, Rnd2, E2f1, Alcam, Plk4, Chic1, Sorl1, Mmgt1, Tcf19, Plin2, Ptprj, Akr1c3l1, Ube2t, Fgfr2, Aurka,
H2ax, Pctp, Slc18a1, Iqgap3, Spmip11, Fnip2, Pmepa1, Ccnf, Adam22, Mtmr7, Cyp17a1, Apoa4, Impa2, Bbs2, Znrf1, Zfp367, Tmcc1, Cenpk, Coq3, Ttc32, Impdh2, Fastkd2, Myo5b, Kif23, Acsl3,
Prodh1, Exosc8, Hacd1, Tsc22d3, Slco3a1, Melk, Hsp90ab1, C1S1, Nbn, Hsd11b2, Mest, Hadha, Ift25, Rrs1, Ccna2, Card10, Rtn4, Ptprk, Tsc22d1, Kntc1, Lrp3, Chchd10, Mcm4, Bmp8a, Xrcc2,
Snrpf, Sdf2l1, Mpc2, Cenpq, Rbl1, Tcp1, Slc17a4, Mrpl49, Cyp4a1, Tacc3, Cyp2d4, Sall1, Pex19, Stip1, Fam124a, Prim2, Fancd2, Gne, Acat1, Lss, Dsc2, Mdc1, Dut, Smarca2
